# GSE92589 3 V 1 SIROLIMUS MOUSE

Organism: Mus musculus
Source: Enrichr library RummaGEO DrugPerturbations 2025
Set type: genes differentially expressed after treatment with a drug or compound
Resource: https://rummageo.com/

Up-regulated or higher (17):
- Nlrp6 (NLR family, pyrin domain containing 6)
- Mdh1b (malate dehydrogenase 1B, NAD (soluble))
- Pax2 (paired box 2)
- Pkmyt1 (protein kinase, membrane associated tyrosine/threonine 1)
- Gbx2 (gastrulation brain homeobox 2)
- Selp (selectin, platelet)
- Kcnq1 (potassium voltage-gated channel, subfamily Q, member 1)
- Rp1l1 (retinitis pigmentosa 1 homolog like 1)
- Slc6a11 (solute carrier family 6 (neurotransmitter transporter, GABA), member 11)
- Myh15 (myosin, heavy chain 15)
- Rbm20 (RNA binding motif protein 20)
- Col18a1 (collagen, type XVIII, alpha 1)
- Trpa1 (transient receptor potential cation channel, subfamily A, member 1)
- L3mbtl1 (L3MBTL1 histone methyl-lysine binding protein)
- Selenov (selenoprotein V)
- Olig3 (oligodendrocyte transcription factor 3)
- Spata25 (spermatogenesis associated 25)

Down-regulated or lower (11):
Ccdc183 Fam47e Fgf20 Mmp24 Mnt Neurod6 Nlrp3 Ntrk1 P2rx2 Trim40 Tsc2

Study: GSE92589
